Organism: Homo sapiens
Source: Harmonizome dataset LINCS L1000 CMAP Signatures of Differentially Expressed Genes for Small Molecules
Set type: small molecule perturbation
Association: gene-small molecule associations by differential expression of gene following small molecule perturbation
Measurement: gene expression by L1000 assay

Increased expression (106):
- 1060P11.3
- ADA (adenosine deaminase)
- ADGRE5 (adhesion G protein-coupled receptor E5)
- AKR1C3 (aldo-keto reductase family 1 member C3)
- ALDOC (aldolase, fructose-bisphosphate C)
- ANGPTL2 (angiopoietin like 2)
- ANXA1 (annexin A1)
- ANXA4 (annexin A4)
- ASPH (aspartate beta-hydroxylase)
- ASS1 (argininosuccinate synthase 1)
- B4GALT5 (beta-1,4-galactosyltransferase 5)
- CCN5 (cellular communication network factor 5)
- CD36 (CD36 molecule (CD36 blood group))
- CEACAM6 (CEA cell adhesion molecule 6)
- CFD (complement factor D)
- CLC (Charcot-Leyden crystal galectin)
- CLIC4 (CLIC family member 4)
- CORO1A (coronin 1A)
- CTSL (cathepsin L)
- DDIT4 (DNA damage inducible transcript 4)
- DKK3 (dickkopf Wnt signaling pathway inhibitor 3)
- EFNA1 (ephrin A1)
- EGLN3 (egl-9 family hypoxia inducible factor 3)
- ENPP1 (ectonucleotide pyrophosphatase/phosphodiesterase 1)
- EPAS1 (endothelial PAS domain protein 1)
- EPHX1 (epoxide hydrolase 1)
- F2RL1 (F2R like trypsin receptor 1)
- FABP4 (fatty acid binding protein 4)
- FABP7 (fatty acid binding protein 7)
- FN1 (fibronectin 1)
- FOXO4 (forkhead box O4)
- FSD1 (fibronectin type III and SPRY domain containing 1)
- FUT8 (fucosyltransferase 8)
- GBP2 (guanylate binding protein 2)
- GDPD5 (glycerophosphodiester phosphodiesterase domain containing 5)
- GLRX (glutaredoxin)
- GSTA1 (glutathione S-transferase alpha 1)
- HMGCS1 (3-hydroxy-3-methylglutaryl-CoA synthase 1)
- HMOX1 (heme oxygenase 1)
- HOMER3 (homer scaffold protein 3)
- HSPA2 (heat shock protein family A (Hsp70) member 2)
- IDH2 (isocitrate dehydrogenase (NADP(+)) 2)
- IFI27 (interferon alpha inducible protein 27)
- IFI6 (interferon alpha inducible protein 6)
- IFITM1 (interferon induced transmembrane protein 1)
- IGFBP6 (insulin like growth factor binding protein 6)
- IL32 (interleukin 32)
- INA (internexin neuronal intermediate filament protein alpha)
- INSR (insulin receptor)
- ISG15 (ISG15 ubiquitin like modifier)
- KDM5B (lysine demethylase 5B)
- KLF6 (KLF transcription factor 6)
- L1CAM (L1 cell adhesion molecule)
- LDLR (low density lipoprotein receptor)
- LGALS4 (galectin 4)
- LIPA (lipase A, lysosomal acid type)
- LMO3 (LIM domain only 3)
- LOXL2 (lysyl oxidase like 2)
- LPIN1 (lipin 1)
- LYVE1 (lymphatic vessel endothelial hyaluronan receptor 1)
- MFAP2 (microfibril associated protein 2)
- MFAP5 (microfibril associated protein 5)
- MLLT11 (MLLT11 transcription factor 7 cofactor)
- MOSPD1 (motile sperm domain containing 1)
- MSN (moesin)
- MSX1 (msh homeobox 1)
- MSX2 (msh homeobox 2)
- MYO1B (myosin IB)
- NDRG1 (N-myc downstream regulated 1)
- NELL2 (neural EGFL like 2)
- PAM (peptidylglycine alpha-amidating monooxygenase)
- PERP (p53 apoptosis effector related to PMP22)
- PLAU (plasminogen activator, urokinase)
- PLIN2 (perilipin 2)
- PNMA2 (PNMA family member 2)
- PYGL (glycogen phosphorylase L)
- QPRT (quinolinate phosphoribosyltransferase)
- RARRES2 (retinoic acid receptor responder 2)
- RBP4 (retinol binding protein 4)
- RNASE1 (ribonuclease A family member 1, pancreatic)
- RNF128 (ring finger protein 128)
- RPS6KA5 (ribosomal protein S6 kinase A5)
- RTN2 (reticulon 2)
- S100A8 (S100 calcium binding protein A8)
- S100P (S100 calcium binding protein P)
- SAT1 (spermidine/spermine N1-acetyltransferase 1)
- SCD (stearoyl-CoA desaturase)
- SCGB1D2 (secretoglobin family 1D member 2)
- SCGB2A1 (secretoglobin family 2A member 1)
- SCGB2A2 (secretoglobin family 2A member 2)
- SDCBP (syndecan binding protein)
- SERPINE2 (serpin family E member 2)
- SERPING1 (serpin family G member 1)
- SLC11A2 (solute carrier family 11 member 2)
- SLC1A1 (solute carrier family 1 member 1)
- SLC2A6 (solute carrier family 2 member 6)
- STON1 (stonin 1)
- TCF7L2 (transcription factor 7 like 2)
- TFAP2B (transcription factor AP-2 beta)
- THBS2 (thrombospondin 2)
- TIMP3 (TIMP metallopeptidase inhibitor 3)
- TXNIP (thioredoxin interacting protein)
- UBE2L6 (ubiquitin conjugating enzyme E2 L6)
- VIM (vimentin)
- VTCN1 (V-set domain containing T cell activation inhibitor 1)
- WLS (Wnt ligand secretion mediator)

Decreased expression (55):
ATF5, CD81, SHCBP1, CCNE2, NDC1, TLCD3A, LIG1, LTF, ODC1, CDC25A, NPM3, VRK1, SAC3D1, UBE2S, MAD2L1, KRT10, MCM5, SMC2, PCNA, EED, MEPCE, CXCL13, NIP7, NUP98, NXT1,
MCM3, TRIP6, DNAJC2, GINS2, ZWINT, MRPS30, TSPYL5, POLE3, CDC6, CDC45, DPH2, NAT10, PLK1, DBF4, IFRD2, SLC7A11, KIF14, PDCD2, PBK, CCNA2, ADI1, PPIF, ICAM3, BRCA1, RFC2,
RGS1, RPS4Y1, TYMS, DNAJC9, NUP62

Gene list: BRD-K37043259_-666_MCF7_24.0_h_10.0_um
